# fludrocortisone

Organism: Homo sapiens
Source: DSigDB
Evidence: expression signature from Connectivity Map microarrays

Down in HL60 cells (1):
- CCL2 (C-C motif chemokine ligand 2)

Up in HL60 cells (13):
DDIT4, FKBP5, FLT3, FN1, IL1R2, KLF9, MAFB, SAMSN1, SDC2, SMARCA2, SPP1, TMT1A, TSC22D3

Down in MCF7 cells (1):
- LINC00273 (long independently transcribed non-coding RNA 273)

Up in MCF7 cells (2):
IFI27 IFI6

Down in PC3 cells (11):
- CYP1B1 (cytochrome P450 family 1 subfamily B member 1)
- F2RL1 (F2R like trypsin receptor 1)
- FZD8 (frizzled class receptor 8)
- GDF15 (growth differentiation factor 15)
- IL1B (interleukin 1 beta)
- MET (MET proto-oncogene, receptor tyrosine kinase)
- PHLDA1 (pleckstrin homology like domain family A member 1)
- PLAU (plasminogen activator, urokinase)
- PTHLH (parathyroid hormone like hormone)
- PXN (paxillin)
- SGPP1 (sphingosine-1-phosphate phosphatase 1)

Up in PC3 cells (11):
DUSP1, EFNB2, IL6R, LINC00273, MT1X, NAV2, NNMT, PER1, PLAT, SCNN1A, TNIK
